# BRD-K10849007

Organism: Homo sapiens
Source: Harmonizome dataset LINCS L1000 CMAP Chemical Perturbation Consensus Signatures
Set type: small molecule perturbation
Association: gene-small molecule associations by differential expression of gene following small molecule perturbation
Measurement: gene expression by L1000 assay

Increased expression (80):
MKNK1, LILRB2, PFKL, RAB15, SLA, ENOPH1, ARR3, ITGAM, TOR1B, ARRB2, SSX7, SLC11A1, DUSP13B, PTCH2, SPTB, LCP1, KMT5A, BCL11B, CCR3, CSF2RA, SIX6, CYTH4, CD3G, SIRPB1, NINJ1,
PMFBP1, OSBPL11, CLTA, FMNL1, UBIAD1, HSD17B8, SRCAP, MYL12A, THEMIS2, KCNN1, ANKRD2, PTPN11, AVPR1B, FUT7, WDFY3, WDR45B, RGS19, PPP1R14D, TRIM46, SELPLG, TRABD, TACR3, IDH2, HERC5, BCL7A,
KISS1, CSF1R, PIK3R5, CXCR1, HPRT1, ITGB2, KNTC1, GTF3C4, DPEP1, AIRE, CLCNKB, CLEC4A, AMBN, PROSER1, HNF1A, CCR1, FLT3LG, CASP2, MTUS1, KIF23, FCGR3B, OTOR, INHBC, RNF208, ODAM,
TXNL4B, TUBB1, RUNX1, NDUFA6, CYP19A1

Decreased expression (80):
- CDC20 (cell division cycle 20)
- NMT1 (N-myristoyltransferase 1)
- HERC2 (HECT and RLD domain containing E3 ubiquitin protein ligase 2)
- GNAI1 (G protein subunit alpha i1)
- ZNF587 (zinc finger protein 587)
- COL4A6 (collagen type IV alpha 6 chain)
- ZNF136 (zinc finger protein 136)
- COPB2 (coat protein complex I subunit beta 2)
- NPR3 (natriuretic peptide receptor 3)
- PKNOX2 (PBX/knotted 1 homeobox 2)
- TRO (trophinin)
- ARHGAP44 (Rho GTPase activating protein 44)
- ZNF667 (zinc finger protein 667)
- MIS18A (MIS18 kinetochore protein A)
- MAVS (mitochondrial antiviral signaling protein)
- CNTNAP2 (contactin associated protein 2)
- PLCB3 (phospholipase C beta 3)
- MEF2C (myocyte enhancer factor 2C)
- HSD17B10 (hydroxysteroid 17-beta dehydrogenase 10)
- LINC00667 (long independently transcribed non-coding RNA 667)
- ZNF248 (zinc finger protein 248)
- SPATA7 (spermatogenesis associated 7)
- NR2F6 (nuclear receptor subfamily 2 group F member 6)
- SLC6A16 (solute carrier family 6 member 16)
- LOC202181
- TMEM47 (transmembrane protein 47)
- OPN3 (opsin 3)
- PSMD10 (proteasome 26S subunit, non-ATPase 10)
- GPX7 (glutathione peroxidase 7)
- PGAP4 (post-GPI attachment to proteins GalNAc transferase 4)
- H2AJ (H2A.J histone)
- POLG2 (DNA polymerase gamma 2, accessory subunit)
- SLC38A1 (solute carrier family 38 member 1)
- MAGED2 (MAGE family member D2)
- SCG5 (secretogranin V)
- TPK1 (thiamin pyrophosphokinase 1)
- ZNF135 (zinc finger protein 135)
- LARS1 (leucyl-tRNA synthetase 1)
- LDB2 (LIM domain binding 2)
- RALGPS2 (Ral GEF with PH domain and SH3 binding motif 2)
- TSLIG3A (tRNA splicing ligase complex subunit 3A)
- ZNF117 (zinc finger protein 117)
- COL4A5 (collagen type IV alpha 5 chain)
- SNHG14 (small nucleolar RNA host gene 14)
- C8orf44 (chromosome 8 putative open reading frame 44)
- FTL (ferritin light chain)
- LYN (LYN proto-oncogene, Src family tyrosine kinase)
- DYNC2LI1 (dynein cytoplasmic 2 light intermediate chain 1)
- KANK2 (KN motif and ankyrin repeat domains 2)
- ZNF350 (zinc finger protein 350)
- CCDC181 (coiled-coil domain containing 181)
- SUGP2 (SURP and G-patch domain containing 2)
- ANGPT1 (angiopoietin 1)
- ZNF334 (zinc finger protein 334)
- CRISP2 (cysteine rich secretory protein 2)
- WDR70 (WD repeat domain 70)
- ZNF415 (zinc finger protein 415)
- CPLANE1 (ciliogenesis and planar polarity effector complex subunit 1)
- TRIM58 (tripartite motif containing 58)
- PIGZ (phosphatidylinositol glycan anchor biosynthesis class Z (Gwada blood group))
- CACNA2D2 (calcium voltage-gated channel auxiliary subunit alpha2delta 2)
- TRMT44 (tRNA methyltransferase 44 homolog)
- PRUNE2 (prune homolog 2 with BCH domain)
- LRPPRC (leucine rich pentatricopeptide repeat containing)
- PDIA3 (protein disulfide isomerase family A member 3)
- PTN (pleiotrophin)
- ITPKC (inositol-trisphosphate 3-kinase C)
- MIS18BP1 (MIS18 binding protein 1)
- UBA7 (ubiquitin like modifier activating enzyme 7)
- SUSD5 (sushi domain containing 5)
- ZKSCAN7 (zinc finger with KRAB and SCAN domains 7)
- SLC2A1 (solute carrier family 2 member 1)
- PLAGL1 (PLAG1 like zinc finger 1)
- ALG13 (ALG13 UDP-N-acetylglucosaminyltransferase subunit)
- TCF4 (transcription factor 4)
- VPS13B (vacuolar protein sorting 13 homolog B)
- SCN1A (sodium voltage-gated channel alpha subunit 1)
- DYNC2H1 (dynein cytoplasmic 2 heavy chain 1)
- CREB3L2 (cAMP responsive element binding protein 3 like 2)
- ZNF44 (zinc finger protein 44)
